Organism: Homo sapiens
Source: Harmonizome dataset LINCS L1000 CMAP Chemical Perturbation Consensus Signatures
Set type: small molecule perturbation
Association: gene-small molecule associations by differential expression of gene following small molecule perturbation
Measurement: gene expression by L1000 assay

Increased expression (233):
RNF187, CTSA, GCAT, MT1F, DNPEP, OCEL1, NDRG1, MT1G, CTSF, MT1HL1, CST3, GPR18, RAE1, TECR, MT1E, NFYC, UPP1, AP2S1, TMUB2, RASL11B, WIPI2, U2AF2, HMGCL, YIPF1, GTPBP1,
BBLN, PLA2G15, AKR7A2, JARID2, DVL2, NDUFA3, KIAA0319L, MT1H, GSK3B, ATG2A, RNFT2, NUCB1, JUP, GRN, CBLB, RETREG2, EIF3L, RETREG3, S100A13, VAMP2, ATG4B, GRIA3, RRAGC, SEC61G, H2AC25,
EPPIN, ATP5ME, VPS4A, ATP9A, PPIE, ERP29, DPM3, SFXN3, CNNM3, EPHX1, TUBG2, GDI1, ZNF419, SFI1, GPATCH3, NARF, CA10, TSPYL2, KCTD2, WBP2, TSPAN13, NPC2, TMEM222, ARL4A, GPRASP3,
NEU1, ZC3H12A, CCDC106, ATP5F1E, ADAP2, C1QTNF1, MYT1, VPS37B, IL1B, LAMC3, DPYSL4, PRR5, ASB8, ERI3, TUBA1A, VSIG10, SMARCD3, PIGT, ATG101, TRAPPC6A, MARCKSL1, MICU1, KLHL24, GALNS, ATP6V0E2,
EXT1, CHIC2, TMEM147, FANCA, HPS4, GSTT1, NDUFA9, PRKCZ, SH3BGRL3, CXCL3, PCSK1N, ATP6V0A1, SPAG11B, NENF, LMBR1L, ARPC4, NOSIP, MT1M, NAPA, SMARCD2, STX8, PTOV1, FLCN, FOXO4, PINK1,
CHST12, CHKA, SLC67A1, REG1B, LIN37, RTL8A, TSNAX, PSPH, BORCS6, NDUFV1, SEZ6L2, ABHD14A, VIPAS39, GNPTAB, RNF19B, PIK3IP1, MYG1, LAGE3, RAP1GAP, DCAF11, VPS11, ATP6V0D1, SEPTIN6, DYNLRB1, FKBP4,
DCXR, PTPRH, MARK4, HEXA, CHMP1A, PHGDH, PHF1, NRIP3, ZNF580, DNAJB1, TUBB4A, TXNIP, ATOX1, DNAJB2, YIPF3, HIF1AN, SCG5, CRTAM, SPSB3, MTMR14, YPEL1, SURF1, MID1IP1, DENND2A, SPINK2,
ABHD4, VRK3, NR4A1, MAGEB2, MAPK8IP3, SLC38A7, MAP3K3, IFT27, COX6B1, PLEKHB2, UROD, NOL3, SUPT4H1, PPP2R1A, PPFIA3, TBC1D17, ABCB9, TFIP11, NKIRAS2, COL4A4, C5AR1, RAB5B, GATD3, PNKP, ZNHIT1,
REX1BD, DNAJC4, NRXN2, KLHDC4, SVEP1, ECSIT, POLR2A, HEXB, AMPD2, CPA2, PRKAB2, CD79B, RYBP, PCSK5, ZNF394, C2orf42, BSCL2, CDIPT, ZNF212, GEMIN8, CD320, MAP2K3, RIT2, WASL, OLFM4,
SI, PBXIP1, KLHL7, PPFIBP1, ECHDC2, CDKN1C, RAB8B, RENBP

Decreased expression (247):
UBXN4, ROCK2, ZC3H13, IPO5, CAPRIN1, TCERG1, ZFR, CDK2, TRIP11, CBFB, ZC3H7A, TFDP1, VRK2, BICD2, CDC50A, SRPK1, SRSF7, BUB1B, TASOR, MOB1A, CTNNAL1, AP3B1, AKAP11, PDHX, VAMP7,
CEP55, FNBP1, CLPX, BAZ1A, SEC23IP, CNTRL, NAA35, MTR, GLO1, DDX46, SMC4, UGGT2, TJP2, NFX1, NEDD4, MTO1, FAM120A, POGK, PARP4, METAP2, BORA, TDP1, RAI14, UBE2A, SMARCA5,
TMED10, RAD50, PTPN12, UCHL5, ROCK1, SUPT20H, ABCE1, SENP6, FANCE, GNL3, PSIP1, CSTF3, WDR82, NCBP1, TCEA1, USO1, NUP205, GCLM, ANKS1B, SON, CCNG1, PLS3, TMEM43, DCTD, KIF5B,
SRP72, KNTC1, TNFAIP1, MTDH, STEAP3, ATR, OSBPL11, IL4R, SAA4, SPDL1, YWHAQ, EIF3J, FEZ2, ANP32E, SMC2, KPNA3, MBD2, CENPE, ANKRD17, PAXBP1, FAM20B, MELK, GART, MRPL3, CUL4A,
U2SURP, DCAF6, IQGAP1, THUMPD2, SLC27A6, CDC5L, STARD13, TLK1, ZNF43, COPS2, PDS5A, URI1, KCTD20, KRT83, GRSF1, MAPK8, ANAPC1, B3GNT3, DHX9, HNRNPK, KDM8, SERBP1, DHFR, C11orf58, PSMD7,
LARP7, CPSF7, PTPN3, GNAQ, DONSON, EIF2S2, CASP7, MDFIC, IPO7, E2F5, PALB2, PUM3, USP34, PCNP, CTNNA1, SMCHD1, SLC39A6, EIF4G2, PSMA1, DARS2, TRMT11, WEE1, TRAPPC10, SYNC, CYREN,
MAN1A2, CDK2AP1, FRMD8, PAICS, MCCC2, MECOM, UPK2, HNRNPC, RB1, IFNA17, CD2AP, MCFD2, TASOR2, MYOF, XRCC5, FCHSD2, CASR, GOLGA5, SEC63, CERS2, SF3B1, CRH, NPM1, POLR1C, PROP1,
CAAP1, PODXL, EIF4H, KTN1, ECPAS, DUSP11, MAS1, FAF2, RABEP1, EHBP1, INTS14, PALLD, CD80, PTPN11, SYPL1, GBE1, SRSF1, POP1, DICER1, FAS, SET, VPS54, TCF3, METTL3, UBR5,
RANBP2, ALDH18A1, TWSG1, GJB5, PIBF1, PBX3, SLC2A10, CCT5, ATP11A, PTBP3, FOLR1, BNIP2, PCNX1, RBMX, MATR3, BCLAF1, CAND1, SNX27, TOR1AIP1, SLPI, FKTN, APOL1, ASPM, IBTK, NKX2-1,
XPO1, ATXN8OS, IDE, ABITRAM, LMAN1, ZEB1, KIF11, MDFI, FBXW11, RARS1, ITGA6, POLA2, LGR5, PBRM1, RAB3GAP2, SACS, PAQR4, ALCAM, ALMS1, PRMT2, XPC, WDR3

Gene set: BRD-K20259776
